Set: CPC006 PC3 24H-BRD-K25737009-40.0
Species: Homo sapiens
Database: Enrichr library LINCS L1000 Chem Pert
Set type: genes differentially expressed after treatment with a drug or compound
Resource: https://clue.io/

Up-regulated or higher (230):
ABHD2, ABR, ACAN, ACAP1, ACP1, ACP2, ACTG1, ACTN2, ADAM11, ADCYAP1, ADH1B, ADH5, ADIPOR1, AGGF1, AK2, AKR1C2, AKT1, ALDH1L1, ANK1, ANKRD12, ANP32A, AP2S1, APEH, APOBEC3A, APOBEC3B,
APOE, ARHGAP35, ARHGEF3, ASRGL1, ATF7IP, ATP11B, ATP13A1, ATP1B1, ATP2A3, ATP2C1, AZGP1P1, BAP1, BCL10, BCL2L14, BEX4, BNC2, C11ORF48, C2CD2L, C2CD5, C5, CA14, CACNA1D, CACNG5, CALM3, CALU,
CAPRIN1, CASKIN2, CASP1, CAV2, CAV3, CBLL1, CCDC106, CCDC86, CCL25, CCNA2, CCND1, CCR9, CD81, CDC42EP1, CDH15, CDH3, CDHR1, CDKN2D, CEP76, CFH, CHMP4A, CHN1, CHRNA9, CLN3, CNTN1,
COL8A2, COPS7A, COQ8B, CORO1A, COX16, CPA4, CPD, CRCP, CREB1, CRTC3, CRY2, CRYGB, CRYGC, CSF2, CT62, CTSB, CYB5A, CYP1A2, CYP2R1, CYP2W1, CYTH1, CZIB, DBH, DCAF10, DCTD,
DDX18, DDX28, DICER1, DNAH3, DNAH9, DNAJB1, DNAJC16, DNMT3L, DPM2, DRD2, DTWD1, E2F2, EDA, EDEM3, EMC7, EMX1, ENSA, ENTREP3, EP300, EPN2, EPOR, ERGIC3, ERLIN1, ESR1, ESR2,
ETV2, EZH1, FAM3A, FBXL6, FBXW11, FCN3, FERRY3, FLNA, FLT1, FOSL2, FOXRED2, FRS3, FSCN1, FUS, FUT1, GAA, GABRB3, GDI2, GEM, GFI1, GLRA3, GNG13, GPR107, GPR22, GRIK1,
GTSE1, GUCY1B2, H2BC21, H4C1, HCRT, HDC, HECW1, HEMK1, HIGD1B, HIGD2A, HLF, HLTF, HMX1, HNF4A, HNF4G, HOMER2, HSD17B11, IDUA, IGHM, IL4R, IRS4, ITGA4, JPT2, JUN, KIF5C,
LAP3, LIMCH1, LOXL1, LST1, MAIP1, MLL4, MNAT1, MPIG6B, NEUROG3, NOSIP, NPC1, NUDT7, PAX4, PCDH1, PHKB, PKP3, PLCE1, PLXDC1, PLXNA1, PMM2, POLD4, POLE2, PPARG, PRKAG2, PROS1,
PRY, PSIP1, PTK2B, PUDP, QTGAL, REEP5, REX1BD, RFC5, RFPL2, RPA2, SDHAF3, SIKE1, SLC22A1, SOX11, SPACA9, SPPL2B, SQLE, TAF4, TG, THAP11, TMEM97, TPI1, TRAPPC3, UBE2C, UBQLN2,
UNC93B1, VWA7, WASHC3, YJU2, ZNF132

Down-regulated or lower (259):
DNAH17, KNG1, FBXO5, C11orf58, GORASP2, LPCAT4, ATP6V0E1, ANXA2, DEGS1, LINC00652, PUS7L, CROCCP3, GZMK, CALU, ADAM3A, KCND3, ARHGEF40, CASQ2, EBLN2, ACTB, PTPRC, EPS8L2, ACAA2, GUCY1A2, DYNLL1,
AMH, BZW1, GPLD1, DCAKD, RBM6, ATP6V1D, EIF4G1, H2AC6, ADCY1, BHLHE40, PHGDH, CES3, MOG, LDAH, P2RY14, FLAD1, APC2, COL4A6, TRAPPC13, CRK, RLBP1, DOT1L, FERMT2, CASK, ASB8,
CAPN3, EFHC1, APAF1, APPBP2, GNA11, FCAR, BAIAP2, KIF5B, EXOSC2, DPP6, SACK1E, GPX7, SLC5A6, ADAM5, ANKHD1, CACNG2, NRSN2, EGFR, ARHGEF12, RBFOX1, INTS3, COX5B, KNOP1, EIF4E2, NFATC4,
DPY19L2P2, GPATCH3, DLX4, P2RY13, GUCA2B, LPGAT1, CDC42EP4, ARL1, LHCGR, PTPN21, FDFT1, AGK, PEX11A, CACNG1, PAICS, ALAD, ACTR5, AAGAB, NTRK2, CAPRIN1, EYA2, ANXA3, GRK3, COMMD8, TDRD3,
MAPKAPK2, TACC2, DNAJC9, CD80, RECK, COX6A1, COPB2, DRAM1, GPR161, CD47, H2AC8, CETP, PRPF18, CTNNAL1, FLJ11292, DUSP3, TSPAN4, FUBP1, ZC2HC1C, EID1, CLEC5A, LSR, ATF1, ARHGAP25, ABCC5,
AGER, EPHA4, COL5A1, IDH3G, ATN1, CLASP2, ASAP3, NPR1, DAXX, P4HA2, GABPB1, BMP1, ENOPH1, E2F1, YTHDF1, HSD17B12, EFCAB14, DBN1, PAFAH1B1, CLCNKB, CCNK, CHD8, EEF1G, FKBP1A, CD164,
ADAMTS7, ABCE1, COPZ1, CD86, HAT1, CENPA, CHP2, ANKRD12, OR7A5, ADRB2, GABRA5, RUVBL1, HLA-DMA, PTK2, KIF14, NUP133, TIMM17B, CYP2A7P1, CDKL5, WASF3, C2, FIRRM, CD84, IL1R1, CNOT4,
HBB, NENF, DDX3X, ITGA2B, RAB11B, ANKLE2, ELP4, ERP44, CR2, CACNA1C, TBL1Y, FPR2, HLA-DOA, ETF1, BTN3A1, ADGRE3, BTBD7, CHST3, CYP1A1, ARL6IP4, KATNA1, ANKRD27, EED, CTSE, FGFR3,
ASB1, GTF2A1, ARHGEF4, CNTLN, CRISP3, COL4A3, FXYD7, ATXN7L1, GULP1, OXCT1, CLSTN1, CHRNA4, TRAPPC6A, HMGCS1, CRYBB1, AGGF1, ATP5MJ, DTX2, FXYD3, COL10A1, PSME2, HSP90B1, TOMM34, CDC14A, GFI1B,
LRRC41, FRS2, AQP7, C2CD2, RPL39L, PGGT1B, AURKA, NPRL3, CACNB1, AMD1, H2AC4, LINC01565, KIFBP, RAI14, ATP8B4, BCAR3, TRIM2, APOA1, IKBKE, CDC16, ARHGDIB, HNRNPH3, CMA1, DDOST, LAMP5,
KLC2, STAT5B, IKBKB, FRAT2, CDH18, KYAT3, TBX10, HAUS7, CAPNS1
